Organism: Homo sapiens
Source: Enrichr library LINCS L1000 Chem Pert
Set type: genes differentially expressed after treatment with a drug or compound
Resource: https://clue.io/

Up-regulated or higher (37):
- ADH5 (alcohol dehydrogenase 5 (class III), chi polypeptide)
- ANK1 (ankyrin 1)
- BIRC2 (baculoviral IAP repeat containing 2)
- C6orf62 (chromosome 6 open reading frame 62)
- CAPG (capping actin protein, gelsolin like)
- CAPN9 (calpain 9)
- CARTPT (CART prepropeptide)
- CCT8L2 (chaperonin containing TCP1 subunit 8 like 2)
- CD3E (CD3 epsilon subunit of T-cell receptor complex)
- CDV3 (CDV3 homolog)
- CORO1A (coronin 1A)
- CSPG4 (chondroitin sulfate proteoglycan 4)
- CTBP2 (C-terminal binding protein 2)
- CTNNA1 (catenin alpha 1)
- CYP2E1 (cytochrome P450 family 2 subfamily E member 1)
- DERA (deoxyribose-phosphate aldolase)
- ENDOU (endonuclease, poly(U) specific)
- FAIM (Fas apoptotic inhibitory molecule)
- GFAP (glial fibrillary acidic protein)
- GRN (granulin precursor)
- GTF2H3 (general transcription factor IIH subunit 3)
- GUCY1A2 (guanylate cyclase 1 soluble subunit alpha 2)
- HADHA (hydroxyacyl-CoA dehydrogenase trifunctional multienzyme complex subunit alpha)
- HTR5A (5-hydroxytryptamine receptor 5A)
- IL17RC (interleukin 17 receptor C)
- NALF2 (NALCN channel auxiliary factor 2)
- NBR1 (NBR1 autophagy cargo receptor)
- NOSIP (nitric oxide synthase interacting protein)
- NOX4 (NADPH oxidase 4)
- NPR2 (natriuretic peptide receptor 2)
- NR4A3 (nuclear receptor subfamily 4 group A member 3)
- PLXNA1 (plexin A1)
- PPP4C (protein phosphatase 4 catalytic subunit)
- PTBP2 (polypyrimidine tract binding protein 2)
- QTGAL (queuosine-tRNA galactosyltransferase)
- RFPL2 (ret finger protein like 2)
- SYTL2 (synaptotagmin like 2)

Down-regulated or lower (35):
AAGAB AFG3L2 ALDOB ALMS1 AMDHD2 ARHGAP28 AURKA BABAM2 BBS4 BIN3-IT1 CBFA2T2 CCL18 CHIC2 CHML CLDN7 EFR3B ETS2 FAM13A GATA2 GFI1B H2BC11 INHBE ITGB5 KRT5 LSR
NELFB OXCT1 POLR2K PRR7 RPA3 TENT5A TNFRSF21 TRIB3 ZC2HC1C ZXDC

Gene set: CPC007 PC3 6H-BRD-K95196255-10.0
